Set: BRD-K60476892_-666_HEPG2_6.0_h_10.0_um
Species: Homo sapiens
Database: Harmonizome dataset LINCS L1000 CMAP Signatures of Differentially Expressed Genes for Small Molecules
Set type: small molecule perturbation
Association: gene-small molecule associations by differential expression of gene following small molecule perturbation
Measurement: gene expression by L1000 assay

Increased expression (84):
SERPINB5, TPSB2, FBP1, SLC7A11, SOX9, NMRK1, H2BC8, CEBPG, GADD45A, MLPH, HBEGF, CSGALNACT2, CDKN1A, TSC22D3, TIMP1, PCK2, ASNS, PHLDA2, SLC3A2, CHIC2, BTG2, EGR2, MAFF, ARHGEF2, CLGN,
SARS1, ZFP36L1, PHGDH, DUSP14, S100A10, RHOB, IER3, AQP3, SAT1, SHMT2, GATA2, ALDH1A3, PMAIP1, EGR1, STC2, ATF3, DDIT3, NEBL, ADO, TRIB3, RGCC, MTHFD2, VEGFA, EIF5, PRAF2,
KRT7, C1orf116, CCDC92, WDR45, CSTA, CAST, VIM, IER2, 1060P11.3, MICAL2, CTSK, KLF4, TXNIP, NUPR1, DDIT4, TGFA, WARS1, DYNLT3, NT5E, PPP1R3C, STK26, CCN1, HERPUD1, MYO10, SERPINE1,
FOSL1, KCTD5, TPSAB1, CD55, CCNB1IP1, EHF, FTSJ1, CD52, MAP1LC3B

Decreased expression (36):
- AKAP7 (A-kinase anchoring protein 7)
- ASPH (aspartate beta-hydroxylase)
- BMPR1A (bone morphogenetic protein receptor type 1A)
- CCNB1 (cyclin B1)
- CDH2 (cadherin 2)
- COL9A3 (collagen type IX alpha 3 chain)
- DLGAP5 (DLG associated protein 5)
- DLK1 (delta like non-canonical Notch ligand 1)
- EIF5A (eukaryotic translation initiation factor 5A)
- ENAH (ENAH actin regulator)
- GGH (gamma-glutamyl hydrolase)
- GJA1 (gap junction protein alpha 1)
- HMMR (hyaluronan mediated motility receptor)
- HSPA1A (heat shock protein family A (Hsp70) member 1A)
- HSPA8 (heat shock protein family A (Hsp70) member 8)
- JMJD6 (jumonji domain containing 6, arginine demethylase and lysine hydroxylase)
- KIF20A (kinesin family member 20A)
- KPNA2 (karyopherin subunit alpha 2)
- MAN1A1 (mannosidase alpha class 1A member 1)
- MTUS1 (microtubule associated scaffold protein 1)
- NREP (neuronal regeneration related protein)
- NRIP1 (nuclear receptor interacting protein 1)
- PBX3 (PBX homeobox 3)
- PCLAF (PCNA clamp associated factor)
- PLS3 (plastin 3)
- PMM2 (phosphomannomutase 2)
- PRC1 (protein regulator of cytokinesis 1)
- PXMP2 (peroxisomal membrane protein 2)
- SCD (stearoyl-CoA desaturase)
- SPRED2 (sprouty related EVH1 domain containing 2)
- TCF4 (transcription factor 4)
- TGFBR2 (transforming growth factor beta receptor 2)
- TLR4 (toll like receptor 4)
- TOP2A (DNA topoisomerase II alpha)
- TUBB (tubulin beta class I)
- UGDH (UDP-glucose 6-dehydrogenase)
